Organism: Homo sapiens
Source: Enrichr library Sciplex Drug Perturbation Signatures 2025
Set type: genes differentially expressed after treatment with a drug or compound
Resource: https://jaspar.elixir.no/

Up-regulated or higher (499):
ABCA3, ABCA5, ABL1, ACTN4, ADAMTS19, ADARB1, ADCY9, ADRA2C, AEBP2, AFF1, AFF4, AGFG1, AGR2, AIMP2, AK1, AKAP9, ALCAM, ALG8, ANKRD11, ANKRD17, ANKS1B, AP1G1, APPBP2, ARHGAP18, ARHGEF28,
ARHGEF3, ARID4A, ARID4B, ARMC9, ASF1B, ASH1L, ASTN2, ATG5, ATP1B1, ATP1B3, ATP6V0B, ATRNL1, ATXN2, BAG1, BASP1, BAZ2A, BBLN, BCAP31, BCAR3, BCAS4, BID, BMP2K, BMPR1A, BRD10, BRD4,
BRF1, BRPF3, BSG, BTBD9, CADPS2, CALCR, CALM2, CAMK2G, CAPN1, CAPN8, CAPN9, CASK, CBX5, CC2D1A, CCNI, CD63, CD9, CDK19, CELF1, CEP128, CERS2, CFAP161, CHD9, CKAP4, CLDN4,
CLIC4, CNKSR3, COBL, COPB2, CREBBP, CRYBG1, CSRP1, CST3, CSTF3, CSTPP1, CTBP2, CTNNA1, CTSA, CTSD, CWF19L1, DCAF6, DCDC2, DDAH1, DDB2, DDX5, DGKD, DHCR7, DIP2B, DLG1, DLG5,
DNAH14, DNAH17, DNMBP, DNMT1, DNPEP, DOCK6, DRAM1, DSTN, DYM, EAPP, ECHS1, ECT2, EEF1A2, EFTUD2, EHBP1, EIF2AK3, EIF4G3, ELF2, ENDOV, ENO1, ENTPD6, EPB41, EPHA6, ERBB4, ERBIN,
ERC1, ERGIC3, ERRFI1, ESR1, ETF1, EXOC6B, EZR, FADS2, FAF2, FAM107B, FAM168A, FAM177A1, FAM193A, FAM222B, FASN, FAU, FBP1, FBXL17, FBXO34, FDFT1, FDPS, FER, FHIP1A, FHIT, FLNB,
FOXA1, FRMD3, FRYL, GALNT6, GATA3, GIPC1, GIT2, GLB1, GLCCI1, GLCE, GNAS, GNGT1, GNPDA1, GPATCH2, GPC6, GPHN, GPR137C, GPRC5A, GREB1L, GRHL2, GULP1, GUSB, H2AC6, H2BC5, H2BC8,
HAGH, HEATR5B, HECTD1, HELLS, HERC1, HERC4, HINT1, HNMT, HNRNPD, HOOK3, HS6ST3, HSPA1A, HSPB1, IDE, IDH2, IDI1, INPP4B, INSIG1, INTS6, INVS, IP6K1, IP6K2, IRAK1, ITPRID2, IWS1,
JAZF1, KATNIP, KCNJ3, KDM2A, KIDINS220, KIF18B, KLC1, KLF6, KPNA1, KPNA4, KPNB1, KRT18, KRT8, KTN1, LAPTM4A, LARGE1, LATS1, LDLR, LLGL2, LMAN2, LMNB2, LOC102724023, LRFN5, LUC7L, LURAP1L,
MACF1, MACROD2, MALRD1, MAMLD1, MAN1A1, MAP3K1, MAP4, MAPK10, MARK2, MAST2, MAST4, MBNL2, MBOAT7, MDM2, MED12L, MED13, MELK, METTL25, MGST1, MORF4L2, MROH1, MRPS15, MSI2, MUC16, MYB,
MYOF, MZT2A, MZT2B, N4BP2L2, NARS1, NAT8, NBEAL2, NCKAP5, NCOA1, NCOR2, NDUFA8, NF1, NFAT5, NOC2L, NOP58, NR4A1, NRCAM, NRDC, NRG3, NSFL1C, NUCB2, NUDCD3, NUFIP2, OSGIN2, OTUD7B,
P4HB, PACS1, PANK2, PARD3B, PARD6B, PATJ, PDCD10, PDCD4, PDCD6IP, PDE8A, PDLIM5, PDSS2, PGM2L1, PGR, PHF20L1, PHTF1, PI4KA, PI4KB, PIGU, PLCB4, PLCXD3, PLEKHA7, PLXNB2, PNN, PNPLA8,
POGZ, POLH, POLK, POLR2A, POLR3A, PPDPF, PPIL4, PPM1D, PPP1R12A, PPP1R12B, PPP1R13B, PRKCA, PRRC2C, PRSS23, PSD4, PSEN1, PSMC2, PSMC4, PTEN, PTGES3, PTPN21, PTPRE, PTPRG, PUM2, QKI,
QPCTL, QRICH1, R3HDM2, RAB11FIP1, RAB11FIP3, RAB21, RABEP1, RACK1, RAD23B, RAD51B, RAD9A, RALGAPA1, RAP1B, RAPH1, RBM23, RCOR1, REEP5, REPS2, RERE, RETREG3, REV1, REV3L, RGS12, RGS6, RIC8B,
RIOK3, RMND1, RNASE12, RNF10, RNF114, RNF149, ROCK2, RPAP2, RPL13A, RPS21, RSRC1, RSU1, RTN3, S100A10, S100A11, SCAPER, SCARB2, SCD, SDC1, SDK1, SEC63, SEMA5A, SERINC5, SETD2, SF3B2,
SFTPA2, SFXN2, SFXN5, SIPA1L1, SIPA1L2, SIPA1L3, SLC19A2, SLC25A25, SLC25A29, SLC35B1, SLC39A6, SLC44A2, SLC6A14, SLC6A4, SLC7A6, SLC9A1, SLIT3, SMAP1, SMG5, SMYD3, SNX13, SNX25, SNX29, SOS1, SPAG1,
SPINT2, SPOPL, SPTAN1, SPTBN2, SPTSSB, SREBF2, SRGAP1, SRGAP2B, SRSF10, STAM2, STARD10, STAU1, STC2, STK38, STK40, STRN3, STX12, SUGP1, SUGP2, SULF2, SYNGAP1, SYNGR2, SYTL5, TACSTD2, TAF12,
TAF13, TBC1D12, TBC1D22A, TBC1D5, TBC1D9, TBC1D9B, TINCR, TKT, TMEM164, TMEM245, TMEM64, TMTC1, TMTC2, TNFRSF10B, TNFRSF11B, TNK2, TNPO3, TNRC18, TOM1L2, TP53RK, TPD52L1, TPM4, TPRN, TRAF3, TRAFD1,
TRERF1, TRIM26, TRIM28, TRIM37, TRPM7, TSC22D2, TSTD2, TUBD1, TYK2, UBE2D2, UBE2H, UBL4A, UBR3, UBXN4, UGDH, USP32, USP34, USP48, VAMP3, VAV3, VKORC1L1, VMP1, VPS53, VPS72, VRK1,
WASHC4, WDR33, WDR45, WDR76, WWOX, WWP1, XIAP, XPR1, YLPM1, ZCCHC7, ZER1, ZFP90, ZFR, ZFYVE1, ZHX3, ZNF106, ZNF207, ZNF43, ZNF516, ZNF644, ZNF804B, ZNRF1, ZNRF2, ZSWIM5

Down-regulated or lower (499):
ABCC1, ABHD2, ABL2, ABLIM1, ABR, ACAP2, ACTG1, ACTN1, ACTR2, ADGRG6, AFAP1, AFTPH, AGO2, AKAP1, AKAP13, ALMS1, ANK3, ANKIB1, ANLN, ANP32B, ANXA2, APBB2, ARFGEF3, ARIH1, ARNT2,
ARPC3, ARSD, ARSG, ATAD2, ATAD2B, ATG4B, ATIC, ATP1A4, ATP6V0E1, ATP9A, ATRX, ATXN1, BBX, BCL2, BCR, BLM, BLVRB, BMP7, BRCA2, BRIP1, BRWD1, BST2, C2CD5, CACNA1C, CACNA1D,
CALR, CAMSAP2, CAPZB, CASZ1, CBFB, CCDC125, CCDC14, CCND1, CD81, CDK12, CDKAL1, CEP350, CERS6, CERT1, CHD3, CHD4, CKAP5, CLINT1, CLSTN2, CMC2, COL4A5, COPE, COX8A, CPT1A, CSDE1,
CSNK1A1, CSNK1G3, CYRIB, DAXX, DCAF10, DCAF7, DDX17, DDX56, DDX6, DEPTOR, DGKH, DIS3L2, DNAAF9, DNASE1L1, DSCAM, DST, DTD1, DYNC1H1, EEF1A1, EEF2, EEF2K, EIF2AK2, EIF3B, EIF3H, EIF3I,
EIF4B, EIF4E, EIF5AL1, ELF4, ELOVL6, EMCN, EMP2, ENOSF1, ENSA, EPC1, EPHA4, EPHA7, ERBB3, ETFA, EVL, EXOC4, EXT1, EYA2, FAF1, FAM120A, FAM120B, FAM120C, FAM168B, FAM185A, FANCC,
FANCI, FBXO42, FLNA, FMN1, FNDC3B, FOXK1, FOXO3, FOXP1, FUS, FZD6, FZR1, GABPB2, GALNT10, GALNT11, GAPDH, GARNL3, GCN1, GDI2, GFRA1, GLG1, GLI3, GLO1, GLYR1, GNA12, GNA14,
GON4L, GRB2, GREB1, GSE1, GTF2IRD1, GTF3C1, H3-3B, HDLBP, HEATR6, HECTD4, HELZ2, HIP1, HIVEP3, HLA-E, HMBOX1, HMCN1, HMGN1, HNRNPAB, HNRNPC, HNRNPR, HNRNPUL1, HS3ST3A1, HSP90AB1, HSP90B1, HSPA5,
HUWE1, IBTK, ICA1, IFI27, IFI6, IFITM3, IFT88, IGF1R, INTS2, IQANK1, IRS1, ISG15, ITGB1, ITGB4, JMJD1C, KAT6B, KAZN, KCNK1, KIAA0232, KIAA0319L, KIF3B, KLHL27, KMT2C, KRT80, LAMP2,
LAPTM4B, LARP4B, LARS1, LOC112694756, LRIF1, LRP1B, LRPPRC, LRRC58, LRRFIP1, MAGI3, MAP3K13, MAP3K2, MAP3K20, MAP4K3, MAP4K4, MAPT, MAVS, MB21D2, MCCC1, MCM4, MED13L, METTL16, MICAL3, MKLN1, MKRN1,
MLPH, MREG, MRPL13, MRPL41, MRTFA, MTDH, MYCBP2, MYH14, MYO10, MYO1B, NAA15, NALF1, NAP1L1, NBPF15, NCAM2, NCAPG2, NDUFB9, NEBL, NEDD4, NEK7, NFIB, NFX1, NHSL1, NIBAN2, NIPAL2,
NLN, NOTCH3, NPLOC4, NR3C1, NR6A1, NRBP1, NSMCE2, NT5C2, NT5DC3, NUCKS1, NUP205, OGA, ORC3, OSBPL10, PABPC1, PARD3, PARP14, PAWR, PBX1, PBX3, PCDH7, PCSK1N, PCYT1A, PDXK, PDZRN3,
PFDN4, PFN1, PHB2, PHC3, PHF14, PIK3CB, PIP4K2A, PITPNC1, PKIB, PKN2, PKP4, PLEC, PLOD3, PNISR, PNKD, POTEF, PPM1G, PPP1R13L, PPP2R2A, PPP3CA, PRKDC, PRMT3, PROSER2, PRR11, PSMA7,
PSMF1, PTMA, PUDP, PUS7, RAB30, RAB6A, RANBP17, RBFOX2, RBM3, RC3H1, RC3H2, REST, RHOA, RHPN2, RMND5B, RNF103-CHMP3, RNF130, RNF213, RNF24, RNGTT, RPL10A, RPL11, RPL12, RPL14, RPL15,
RPL18, RPL19, RPL23, RPL23A, RPL29, RPL3, RPL30, RPL32, RPL35A, RPL36A, RPL37A, RPL38, RPL39, RPL4, RPL5, RPL7A, RPL8, RPLP0, RPLP1, RPLP2, RPN2, RPS11, RPS14, RPS16, RPS18,
RPS19, RPS2, RPS24, RPS25, RPS6, RPS8, RPS9, RPSA, RREB1, RSBN1L, SAFB, SASH1, SCAF11, SCD5, SCFD1, SEC24B, SEC31A, SECISBP2L, SELENOS, SEMA3C, SENP6, SEPTIN9, SERBP1, SET, SETD3,
SFPQ, SGCG, SHANK2, SHARPIN, SHTN1, SIDT1, SIL1, SIN3A, SLC16A6, SLC19A1, SLC24A3, SLC25A21, SLC25A36, SLC4A7, SLC7A2, SLF2, SLTM, SMAD3, SMARCA4, SMARCC1, SMARCC2, SMC4, SMCHD1, SMIM44, SMURF1,
SND1, SNX6, SPATS2L, SPIDR, SPNS1, SPPL3, SPTBN1, SPTLC2, SREBF1, SRGAP2, SRPK2, STAT1, STRBP, SUMF1, SVIL, SYPL1, SYT1, TAF1, TAF4, TANC2, TASOR2, TASP1, TATDN1, TAX1BP1, TBC1D32,
TBCD, TBK1, TCF7L2, TENM3, TET2, TEX10, TEX2, TFDP2, TFF1, TGOLN2, THADA, TJP2, TLK1, TMBIM6, TMED8, TMEM150C, TMEM178B, TMPO, TMPRSS4, TMSB10, TNRC6B, TOP1, TOP3A, TPT1, TRA2A,
TRAM1, TRAPPC10, TRAPPC9, TRIM25, TRIM33, TRIM44, TRIM56, TRIP11, TRIP12, TRRAP, TTC3, TTLL10, TUBB, TUBB4B, TXN2, TXNRD1, UACA, UBA2, UBAP2L, UBC, UBE2E2, UBL3, ULK2, USP3, USP9X,
UTRN, VDAC1, VEZT, WARS1, WASHC5, WWP2, WWTR1, XPO5, XPOT, ZBTB7A, ZC3HAV1, ZCCHC14, ZDHHC20, ZFAND3, ZFP36L2, ZFP64, ZKSCAN1, ZMIZ1, ZMYND8, ZNF148, ZNF33A, ZNF407, ZNF609, ZNF91

Set: MCF7 ITSA-1 10NM 24H
